CPC006 SW948 6H-pp-30-11.1
Homo sapiens, Enrichr library LINCS L1000 Chem Pert

Set type: genes differentially expressed after treatment with a drug or compound
Resource: https://clue.io/

Up-regulated or higher (85):
- ABCF2 (ATP binding cassette subfamily F member 2)
- ADA (adenosine deaminase)
- ADD3 (adducin 3)
- ADRA2A (adrenoceptor alpha 2A)
- ASAP2 (ArfGAP with SH3 domain, ankyrin repeat and PH domain 2)
- BAG3 (BAG cochaperone 3)
- CBLL1 (Cbl proto-oncogene like 1)
- CCDC144A (coiled-coil domain containing 144A)
- CEP68 (centrosomal protein 68)
- CLU (clusterin)
- COL4A3 (collagen type IV alpha 3 chain)
- COLGALT2 (collagen beta(1-O)galactosyltransferase 2)
- CSK (C-terminal Src kinase)
- CYP1A2 (cytochrome P450 family 1 subfamily A member 2)
- DEFB1 (defensin beta 1)
- DYNC1LI2 (dynein cytoplasmic 1 light intermediate chain 2)
- EDA (ectodysplasin A)
- EDEM1 (ER degradation enhancing alpha-mannosidase like protein 1)
- EHD2 (EH domain containing 2)
- EPS15 (epidermal growth factor receptor pathway substrate 15)
- ERG28 (ergosterol biosynthesis 28 homolog)
- ETAA1 (ETAA1 activator of ATR kinase)
- FRZB (frizzled related protein)
- GNAT1 (G protein subunit alpha transducin 1)
- GREM1 (gremlin 1, DAN family BMP antagonist)
- HTR5A (5-hydroxytryptamine receptor 5A)
- HUNK (hormonally up-regulated Neu-associated kinase)
- HUS1 (HUS1 checkpoint clamp component)
- ICAM2 (intercellular adhesion molecule 2)
- IDH3A (isocitrate dehydrogenase (NAD(+)) 3 catalytic subunit alpha)
- IFI44 (interferon induced protein 44)
- IFNA14 (interferon alpha 14)
- IGFALS (insulin like growth factor binding protein acid labile subunit)
- IGHM (immunoglobulin heavy constant mu)
- IGHMBP2 (immunoglobulin mu DNA binding protein 2)
- INF2 (inverted formin 2)
- INPP5D (inositol polyphosphate-5-phosphatase D)
- INTS9 (integrator complex subunit 9)
- IQGAP1 (IQ motif containing GTPase activating protein 1)
- ITCH (itchy E3 ubiquitin protein ligase)
- ITGA2B (integrin subunit alpha 2b)
- ITGBL1 (integrin subunit beta like 1)
- KAT8 (lysine acetyltransferase 8)
- KCNJ12 (potassium inwardly rectifying channel subfamily J member 12)
- KDM4A (lysine demethylase 4A)
- L1CAM (L1 cell adhesion molecule)
- LDB3 (LIM domain binding 3)
- LPAR2 (lysophosphatidic acid receptor 2)
- LRPAP1 (LDL receptor related protein associated protein 1)
- LRRC41 (leucine rich repeat containing 41)
- MFNG (MFNG O-fucosylpeptide 3-beta-N-acetylglucosaminyltransferase)
- MGRN1 (mahogunin ring finger 1)
- MIA2 (MIA SH3 domain ER export factor 2)
- MYO10 (myosin X)
- NEU2 (neuraminidase 2)
- NSUN6 (NOP2/Sun RNA methyltransferase 6)
- OR1D2 (olfactory receptor family 1 subfamily D member 2)
- P2RY14 (purinergic receptor P2Y14)
- P2RY2 (purinergic receptor P2Y2)
- PATJ (PATJ crumbs cell polarity complex component)
- PLCE1 (phospholipase C epsilon 1)
- PLIN3 (perilipin 3)
- PPFIBP2 (PPFIB scaffold protein 2)
- PPIA (peptidylprolyl isomerase A)
- PPP1R7 (protein phosphatase 1 regulatory subunit 7)
- PRDM5 (PR/SET domain 5)
- PRPF4 (pre-mRNA splicing tri-snRNP complex factor PRPF4)
- PRR14 (proline rich 14)
- RBCK1 (RANBP2-type and C3HC4-type zinc finger containing 1)
- SLC30A3 (solute carrier family 30 member 3)
- SNHG20 (small nucleolar RNA host gene 20)
- TANC2 (tetratricopeptide repeat, ankyrin repeat and coiled-coil containing 2)
- TAPBPL (TAP binding protein like)
- TBX2 (T-box transcription factor 2)
- TCF20 (transcription factor 20)
- TM9SF2 (transmembrane 9 superfamily member 2)
- UGGT1 (UDP-glucose glycoprotein glucosyltransferase 1)
- WASHC3 (WASH complex subunit 3)
- WSB1 (WD repeat and SOCS box containing 1)
- ZNF783 (zinc finger protein 783)
- ZNF787 (zinc finger protein 787)
- ZNF79 (zinc finger protein 79)
- ZNHIT2 (zinc finger HIT-type containing 2)
- ZNHIT6 (zinc finger HIT-type containing 6)
- ZRSR2 (zinc finger CCCH-type, RNA binding motif and serine/arginine rich 2)

Down-regulated or lower (83):
GRIN2C, H3C11, SFN, CNOT6, BDH2, HLA-B, IKBKE, HPRT1, CLNS1A, DSN1, BIN1, CNTLN, AMZ2, ERBB3, ERN2, CRYZL1, ERLIN1, ANK1, CHI3L1, CBL, COBLL1, CRIPT, ESRRA, AP3S2, DEPDC5,
HTR3B, ABHD5, EAF2, ABHD2, HFE, SINHCAF, GOLGB1, CAPRIN2, RETREG2, ERMP1, ZMYM2, CALML5, APOC2, GOLPH3L, ANKRD36BP2, RAI14, DIAPH1, FGF20, ATP6V1D, EPRS1, GP2, EML3, EHD1, HSPH1, RTL10,
EPO, INPP1, CXCL2, SBSPON, ETHE1, ASIC1, BMP2K, DKFZP547G183, GTSE1, BNC2, AAK1, SLC25A16, EED, CHD9, HEG1, ZNF862, BBX, GPR135, ZSCAN5A, AMT, DSG2, IGHM, ZSWIM1, ACRV1, ADGRE5,
HSF1, CHKA, ASAP3, EIF1AX, BMP1, FGFR2, SPX, CNTNAP1
